# LJP009 HCC515 24H-RAF 265-10

Organism: Homo sapiens
Source: Enrichr library LINCS L1000 Chem Pert
Set type: genes differentially expressed after treatment with a drug or compound
Resource: https://clue.io/

Up-regulated or higher (33):
BANK1 ATF3 TIPARP TIAM1 PPP3CA NNMT GPM6A CLDN10 KDM5D SLC7A11 CD48 USP22 ZBTB18 TACSTD2 LY96 CD163 DIRAS2 RAP1GAP PLAC8 ALOX5 PSAT1 SYT1 VAT1 DUSP5 RGCC
UCHL1 TBC1D9 ZSCAN18 ASNS TSC22D3 PRKCI NAMPT SUSD6

Down-regulated or lower (43):
- PMP22 (peripheral myelin protein 22)
- PDZRN3 (PDZ domain containing ring finger 3)
- HILPDA (hypoxia inducible lipid droplet associated)
- HEPH (hephaestin)
- FGA (fibrinogen alpha chain)
- APOB (apolipoprotein B)
- CDC20 (cell division cycle 20)
- SMC1A (structural maintenance of chromosomes 1A)
- SMCO4 (single-pass membrane protein with coiled-coil domains 4)
- PAPSS2 (3'-phosphoadenosine 5'-phosphosulfate synthase 2)
- SULT1A1 (sulfotransferase family 1A member 1)
- CGA (glycoprotein hormones, alpha polypeptide)
- IGFBP3 (insulin like growth factor binding protein 3)
- ANG (angiogenin)
- NREP (neuronal regeneration related protein)
- ADGRL2 (adhesion G protein-coupled receptor L2)
- GSTA1 (glutathione S-transferase alpha 1)
- ACKR3 (atypical chemokine receptor 3)
- TCF7L2 (transcription factor 7 like 2)
- VGLL4 (vestigial like family member 4)
- GATA3 (GATA binding protein 3)
- H2AZ2 (H2A.Z variant histone 2)
- RNASE4 (ribonuclease A family member 4)
- ALB (albumin)
- COL4A6 (collagen type IV alpha 6 chain)
- CD200 (CD200 molecule)
- CRABP1 (cellular retinoic acid binding protein 1)
- MEIS2 (Meis homeobox 2)
- APOH (apolipoprotein H)
- DDC (dopa decarboxylase)
- COL4A2 (collagen type IV alpha 2 chain)
- MELK (maternal embryonic leucine zipper kinase)
- TK1 (thymidine kinase 1)
- CPS1 (carbamoyl-phosphate synthase 1)
- TMEM97 (transmembrane protein 97)
- SERPINA1 (serpin family A member 1)
- SELENBP1 (selenium binding protein 1)
- FGB (fibrinogen beta chain)
- TFF1 (trefoil factor 1)
- PXDN (peroxidasin)
- CEP55 (centrosomal protein 55)
- EFEMP1 (EGF-like fibulin extracellular matrix protein 1)
- NDRG1 (N-myc downstream regulated 1)
